Organism: Homo sapiens
Source: Harmonizome dataset CMAP Signatures of Differentially Expressed Genes for Small Molecules
Set type: small molecule perturbation
Association: gene-small molecule associations by differential expression of gene following small molecule perturbation
Measurement: gene expression by microarray

Increased expression (98):
STAG3L4, CSF1, ADGRD2, SEMA6A, ONECUT2, CYP4A11, CCL22, WDR91, TNS2, GNA14, KLHL35, TNFRSF10C, GMPR, MST1, LOX, FRMD4B, PTPN12, ASAP3, PCDH12, TAL1, RPS6KA6, ZNF134, AREG, RMND5A, AAGAB,
NIPAL3, MAP2K7, MTNAP1, GPC1, CYP2A6, SYCP1, BAZ2A, GRK2, CD58, NUP88, TRDMT1, CYTH4, PKP1, PEAK1, ENPEP, ATPAF2, B3GALT1, FCGR2C, PSAT1, NPY, LARP6, TGFBR3, H2AC14, COL10A1, UPK3B,
IKZF1, ADAM8, GH1, TRIP6, LRP12, CLCN7, TESMIN, POU2F3, DBP, HES2, GPM6B, KIR2DL2, CALCR, OLFML2B, SAMD4A, PSCA, TIMP3, PLAGL1, CYP27A1, SLC16A5, SNTA1, FGF22, USP46, GPER1, COBLL1,
WDR62, HFE, BCAM, KRT16, HSD17B14, CD52, MARCKS, H4C4, LHX2, BMP1, SEMA6D, SLCO2B1, ING1, MLLT10, PCLO, TTC9, LEPR, RAI2, TCTN2, ASH1L, TAPBP, RGS10, TNFRSF8

Decreased expression (96):
- ABCA7 (ATP binding cassette subfamily A member 7)
- ACADS (acyl-CoA dehydrogenase short chain)
- AP4M1 (adaptor related protein complex 4 subunit mu 1)
- ARC (activity regulated cytoskeleton associated protein)
- ARTN (artemin)
- ASPHD1 (aspartate beta-hydroxylase domain containing 1)
- BRINP2 (BMP/retinoic acid inducible neural specific 2)
- CAD (carbamoyl-phosphate synthetase 2, aspartate transcarbamylase, and dihydroorotase)
- CAMK4 (calcium/calmodulin dependent protein kinase IV)
- CCNO (cyclin O)
- CDC37 (cell division cycle 37, HSP90 cochaperone)
- CHST10 (carbohydrate sulfotransferase 10)
- CIC (capicua transcriptional repressor)
- CLSTN3 (calsyntenin 3)
- CRYBB2P1 (crystallin beta B2 pseudogene 1)
- CXCL12 (C-X-C motif chemokine ligand 12)
- DAPP1 (dual adaptor of phosphotyrosine and 3-phosphoinositides 1)
- DBNDD1 (dysbindin domain containing 1)
- DIXDC1 (DIX domain containing 1)
- EGR3 (early growth response 3)
- FAM30A (family with sequence similarity 30 member A)
- FBXL6 (F-box and leucine rich repeat protein 6)
- FBXW7 (F-box and WD repeat domain containing 7)
- FHL2 (four and a half LIM domains 2)
- FLT4 (fms related receptor tyrosine kinase 4)
- FSTL3 (follistatin like 3)
- GATC (glutamyl-tRNA amidotransferase subunit C)
- GCHFR (GTP cyclohydrolase I feedback regulator)
- GNG7 (G protein subunit gamma 7)
- GREB1L (GREB1 like retinoic acid receptor coactivator)
- H2AC16 (H2A clustered histone 16)
- HOXB2 (homeobox B2)
- HOXC4 (homeobox C4)
- HROB (homologous recombination factor with OB-fold)
- HSPB8 (heat shock protein family B (small) member 8)
- ICAM4 (intercellular adhesion molecule 4 (Landsteiner-Wiener blood group))
- IGFBP4 (insulin like growth factor binding protein 4)
- IREB2 (iron responsive element binding protein 2)
- ITGA3 (integrin subunit alpha 3)
- KCNA5 (potassium voltage-gated channel subfamily A member 5)
- KCNF1 (potassium voltage-gated channel modifier subfamily F member 1)
- KCNK5 (potassium two pore domain channel subfamily K member 5)
- KCTD17 (potassium channel tetramerization domain containing 17)
- LIG4 (DNA ligase 4)
- LZTS3 (leucine zipper tumor suppressor family member 3)
- MAP6D1 (MAP6 domain containing 1)
- MEFV (MEFV innate immunity regulator, pyrin)
- METTL8 (methyltransferase 8, tRNA N3-cytidine)
- MMP17 (matrix metallopeptidase 17)
- MORN1 (MORN repeat containing 1)
- MPDU1 (mannose-P-dolichol utilization defect 1)
- MYC (MYC proto-oncogene, bHLH transcription factor)
- NHERF2 (NHERF family PDZ scaffold protein 2)
- NOCT (nocturnin)
- NPIPB3 (nuclear pore complex interacting protein family member B3)
- NPY1R (neuropeptide Y receptor Y1)
- NUBPL (NUBP iron-sulfur cluster assembly factor, mitochondrial)
- OLFML2A (olfactomedin like 2A)
- OSMR (oncostatin M receptor)
- PARP3 (poly(ADP-ribose) polymerase family member 3)
- PCDHB8 (protocadherin beta 8)
- PGGHG (protein-glucosylgalactosylhydroxylysine glucosidase)
- PIK3R2 (phosphoinositide-3-kinase regulatory subunit 2)
- PIM2 (Pim-2 proto-oncogene, serine/threonine kinase)
- PORCN (porcupine O-acyltransferase)
- PRICKLE3 (prickle planar cell polarity protein 3)
- PROCR (protein C receptor)
- PRRG4 (proline rich and Gla domain 4)
- PTPRE (protein tyrosine phosphatase receptor type E)
- RAC3 (Rac family small GTPase 3)
- RAPGEFL1 (Rap guanine nucleotide exchange factor like 1)
- RASGRP1 (RAS guanyl releasing protein 1)
- RHOC (ras homolog family member C)
- RNASEL (ribonuclease L)
- SCNN1B (sodium channel epithelial 1 subunit beta)
- SIAH2 (siah E3 ubiquitin protein ligase 2)
- SLC30A3 (solute carrier family 30 member 3)
- SLC35C1 (solute carrier family 35 member C1)
- SLC3A2 (solute carrier family 3 member 2)
- SLC41A3 (solute carrier family 41 member 3)
- SLC5A5 (solute carrier family 5 member 5)
- SLC6A14 (solute carrier family 6 member 14)
- SMPDL3B (sphingomyelin phosphodiesterase acid like 3B)
- STC2 (stanniocalcin 2)
- TBC1D17 (TBC1 domain family member 17)
- TMEM242 (transmembrane protein 242)
- TMPRSS3 (transmembrane serine protease 3)
- TRPM4 (transient receptor potential cation channel subfamily M member 4)
- TSKU (tsukushi, small leucine rich proteoglycan)
- TSPAN1 (tetraspanin 1)
- TUT1 (terminal uridylyl transferase 1, U6 snRNA-specific)
- UBQLN4 (ubiquilin 4)
- VAX2 (ventral anterior homeobox 2)
- WNT16 (Wnt family member 16)
- XRCC2 (X-ray repair cross complementing 2)
- ZNF76 (zinc finger protein 76)

Gene set: fulvestrant-5964
